# CPC012 HT29 6H-BRD-K01614657-10.0

Organism: Homo sapiens
Source: Enrichr library LINCS L1000 Chem Pert
Set type: genes differentially expressed after treatment with a drug or compound
Resource: https://clue.io/

Up-regulated or higher (17):
ABCA1 ABI2 ADH5 ARHGAP28 ASRGL1 ATF4 AURKA C5 CARMIL1 CCL25 CCR9 CDHR1 CYP2W1 DCAF10 ERLIN1 RFX1 TRIM13

Down-regulated or lower (3):
MYCBP2 FAT1 CAPN1
